# CB-839

Organism: Homo sapiens
Source: Enrichr library Proteomics Drug Atlas 2023
Set type: proteins whose abundance changes after treatment with a compound
Resource: https://www.nature.com/articles/s41587-022-01539-0

Up-regulated or higher (143):
ABCA7 ABHD18 ACSM3 ADIRF AFF1 AKTIP ALKBH5 APOB APOE ATP5F1D ATP5PF ATP6V0A1 BBS10 BEND7 BRD9 CARD19 CBFA2T2 CBR1 CCAR2 CCDC73 CCDC85B CD63 CEBPB CEP89 CHKB
CLCN5 CNKSR1 CNTROB COL14A1 DERPC DPYSL2 EEF1A1 ENSA ERG28 ERICH5 F2 F2RL1 F5 FABP5 FAM171A2 FDFT1 FGB FHL2 FN1 FN3K FTH1 FTL GLS GON7 GPR108
H1-0 H1-3 H1-4 H1-5 HBA1 HMBOX1 HMGCR HMGCS1 HMOX1 HNRNPU HRH1 HSD17B7 HSPA1L IDI1 IFT57 IGFN1 KANK3 KDM6A KMT5B LAPTM4A LIPE LMOD1 LOC400499 MAZ MED22
MFGE8 MGAT4B MKRN1 MOCS1 MPZL2 MSMO1 MSRB2 MT1X MT2A MTHFD2 MVK MYL3 NCKAP1L NCOA4 NDFIP1 NDFIP2 NFIB NLRX1 PAFAH2 PAQR4 PCK2 PEX12 PEX5 PKHD1 POP5
PRR5 PRX RAMAC RNF19B RNPC3 SCD SEMA6B SERPINB8 SIRT2 SLC1A4 SLC25A46 SLC35A1 SLC35B1 SLC38A12 SLC71A2 SLC7A11 SNX19 SPIN4 SPIRE1 SQLE SQSTM1 STEAP1 SYNE1 TAB3 TAPT1
TASP1 TBC1D12 TCP11L1 TEX15 THBS1 TIMP3 TMBIM6 TMEM165 TMEM231 TMUB1 TNFRSF10B TNXB UPP1 UQCRFS1 YBX3 ZBTB45 ZMAT5 ZNF616

Down-regulated or lower (147):
AAGAB, ACBD6, AKAP6, ANAPC11, ANP32A, AP1S2, AREL1, ARHGEF39, ARID3A, ARL2BP, ATE1, ATP6V0D1, AURKA, B2M, BCL2L13, BTBD7, BTBD9, BTG3, CACHD1, CD151, CDC37L1, CELSR1, CHST7, CNPY2, COPZ1,
CSNK1G3, CUL9, CYP4F22, DCAF17, DDT, DKK1, EHF, ELOB, ELOC, ERI3, F3, FAM177A1, FBXL3, FRY, GBA2, GID4, GINS4, GKAP1, GLCCI1, GLUL, GPC1, GPC4, GTF2A2, HIKESHI, HLA-E,
HMGXB3, HOXB4, HTT, ICMT, IFIT1, INO80D, IREB2, IRX4, IVNS1ABP, JCAD, JMJD4, KCTD5, KDM3A, KEAP1, KLF5, KRTCAP3, LAMA1, LAMA5, LAMTOR3, LIPH, LYPLA1, MAF1, MAST4, MGA, MIER3,
MIMS1, MOCS2, MTRR, MYZAP, NAA20, NADK, NAF1, NES, NFE2L1, NMU, NPC2, PDCD2L, PDE4B, PDE6D, PHF21A, PLAUR, PLCH1, PLEKHA3, POLR2L, PPHLN1, PPP1R16A, PPP1R2B, PPP2R5B, PRKD1, PRR14,
PRRX2, PRXL2B, PTPN14, RABEP2, RCBTB1, RGPD2, RIOK3, ROGDI, RTEL1, SEC14L1, SELENBP1, SENP6, SIGIRR, SKP2, SP2, SPAG5, SPOPL, SSR1, SUSD2, SYTL4, TAF10, TEAD1, THEMIS2, TIMCC, TMEM64,
TOB1, TOMM22, TPM2, TRAIP, TSR2, TUBB4A, TUBD1, UBE2D3, UBE2S, UBOX5, UNC93B1, USP12, VCAN, VPS26C, VPS37A, VSNL1, VWDE, ZC3HAV1, ZNF236, ZNF428, ZNF581, ZNRD2
